Organism: Homo sapiens
Source: Enrichr library RNAseq Automatic GEO Signatures Human
Set type: genes differentially expressed between conditions of a GEO RNA-seq study

Up-regulated or higher (250):
ABHD17A, AC009950.1, AC012314.1, AC012314.2, AC012314.3, AC012314.4, AC012314.5, AC012314.6, AGPAT2, AGRN, AGTRAP, ALYREF, AMH, ANAPC11, ARHGAP33, ARHGAP45, ARHGDIA, ARHGDIG, ASL, ATAD3B, ATP5F1D, ATP5ME, ATP6V0C, AURKAIP1, B3GALT4,
BLVRB, BOLA2B, BRAT1, BRSK2, BSG, BTBD2, C11orf96, C12orf57, C19orf53, CASKIN2, CCDC124, CCDC74B, CCDC85B, CCN1, CIRBP, CISH, CKB, CLUH, COPE, CORO7, COX6A1, COX8A, CRIP2, CTXN1, DBN1,
DCAF15, DDX39A, DEAF1, DIPK1B, DLL3, DOHH, DPM3, DPP7, DPYSL4, DRAP1, DUS3L, E4F1, ECI1, EEF2, EGR1, EIF4EBP1, ELOB, ENPP1, ERF, ETFB, EXOSC4, FAM156B, FAU, FBXL15, FBXW9,
FKBP8, FMC1, FMC1-LUC7L2, FZD2, GABBR2, GCAT, GPS1, GPX1, GRN, GSTP1, GTPBP6, GUK1, H1-10, H2AC18, H2AX, HCFC1R1, HMGA1, HRAS, HSPA1B, HSPB1, IDH2, IRF2BP1, ITGB4, JUN, JUNB,
KLHL17, LAGE3, LGALS1, LIG1, LMF2, LOC102724560, LRP3, LRP5L, LRTM1, MACROD1, MAN2C1, MBD3, MCM2, MCM5, MDK, MED16, MICOS13, MIF, MLST8, MMACHC, MRPL41, MVB12B, MVP, MXD3, MZT2B,
NAA38, NDUFA11, NDUFA13, NDUFA7, NDUFB7, NDUFS7, NDUFV1, NOB1, NOC4L, NOP16, NPEPL1, NR1H2, NR4A1, NRGN, NUBP2, NUDT1, P3H3, PCOLCE, PDLIM2, PER1, PEX14, PEX16, PEX39, PHPT1, PKMYT1,
PLPPR3, POLR2E, POLR2L, PPDPF, PPP1R37, PRMT1, PRPF31, PRR12, PRR22, PSMB10, RACK1, RAVER1, RHD, RHOT2, ROMO1, RP11-452N17.1, RPL18, RPL18A, RPL19, RPL23AP42, RPL28, RPL29, RPL3, RPL35, RPL36,
RPL38, RPL8, RPLP1, RPLP2, RPS10, RPS15, RPS16, RPS19, RPS2, RPS21, RPS28, RPS28P7, RPS2P46, RPS5, RPS8, RUVBL2, SARS2, SCARF2, SCO2, SCUBE1, SF3B5, SFI1, SGTA, SH3GL1, SIGIRR,
SIVA1, SLC10A3, SLC22A17, SLC25A25, SLC25A6, SLC29A4, SLC39A4, SLC52A2, SLX1A, SNTA1, SNX8, SSR4, STK11IP, STRN4, SYCP3, TBC1D10A, TBC1D3B, TBL3, TELO2, TEN1, TFPT, THAP7, TIMM13, TIMM50, TK1,
TLX2, TMEM132A, TMEM205, TMEM222, TMEM259, TOLLIP, TP53I13, TPRN, TRAPPC6A, TRIM72, TRMT61A, TSPO, TUBB3, UQCC3, UQCR11, UQCRQ, URAHP, WDR90, XYLT2, ZNF524, ZNF598, ZNF628, ZNF688, ZNHIT1, ZSWIM1

Down-regulated or lower (250):
ACAP2, ADAMTS3, AGL, AGO3, AIDA, ALG10B, ANKIB1, AP1S2, APOLD1, ARHGEF6, ARL10, ARL5A, ATM, ATP11B, ATP11C, ATP8A1, B3GNT5, BIVM, BMI1, BMPR2, BRWD3, C18orf54, C2orf69, C6orf62, CACNA2D1,
CADM2, CAMK2D, CASD1, CCDC117, CCNG2, CCNI, CD164, CD2AP, CDK6, CEP97, CFAP44, CHML, CNTLN, CPEB2, CPLANE1, CREB5, CSNK1G3, CXADR, DCAF17, DCP2, DDHD1, DGKH, DNAH14, DNAJB4, DNAJC3,
DPY19L4, EFR3A, EGLN1, EIF2AK2, EML4, ENAH, EOGT, EPB41L5, ERBIN, EVI5, EXOC5, FAM199X, FAM3C, FAM8A1, FERP1, FLT1, FMN2, FRA10AC1, GCFC2, GCH1, GLS, GMCL1, GOLM2, GOPC, GPR137C,
GPRIN3, GREM1, GSTCD, GTF2A1, GXYLT1, H2BC18, H4C15, HDAC9, HECTD2, HELB, HERC4, HINT3, HOMER1, HOOK3, HS2ST1, HSPH1, HTR2B, IFT80, INTS8, ITGA6, KANSL1L, KAT2B, KDM1B, KIF3A, KIF5C,
KRABD5, KRAS, LMBRD2, LMLN, LPCAT2, LRRC58, LUC7L2, LYRM7, LYST, MAGI3, MAGT1, MAN1A1, MAP10, MARCKS, METTL15, MICU3, MINDY2, MINPP1, MLEC, MOCOS, MON2, MSMO1, NAA50, NBPF20, NDFIP2,
NFAT5, NHSL2, NIPAL2, NPHP3, NPIPA5, NUDT4, OGFRL1, OSBPL3, OTUD4, PAK5, PALS2, PAM, PANK3, PDE10A, PDZD8, PEAK1, PGAP1, PICALM, PIK3C2A, PLEKHA5, PMS1, POLI, PPFIBP1, PPM1E, PPP2R5A,
PPP2R5E, PPP3CA, PPP3CB, PRKAR2B, PRKCI, PURG, PUS7L, RAB10, RAB3IP, RAB6A, RALGAPA1, RAP2C, RB1, RBM26, RCAN3, RFX3, RGPD6, RHOBTB3, RHOQ, ROCK2, RP11-488L18.4, RP11-611O2.3, RP13-1032I1.10, RPS6KA3, RUFY3,
SAMD4A, SCAI, SCN9A, SERP1, SESN3, SFT2D2, SGMS1, SIKE1, SKIL, SLC2A13, SLC30A1, SLC30A5, SLC35B3, SLC35F5, SLC4A7, SMC4, SMCHD1, SOCS4, SOS1, SPAST, SPG11, SSR3, ST6GAL1, STARD4, STK17A,
STK38, STT3B, STXBP5, SUZ12, SYCP2, SYNJ2BP, TAF13, TAPT1, TASOR, TBC1D12, TBCK, TCEA1, TDRD7, TIA1, TMED7, TMEM106B, TMEM170B, TMEM260, TMEM263, TMEM65, TMEM87B, TMOD2, TMOD3, TPD52, TTC3P1,
TTLL7, UBE2H, UBE2Q2, UBXN2B, UHRF2, USO1, VPS54, WDR7, XIAP, XPO1, YES1, ZDHHC2, ZFP90, ZHX1, ZMAT1, ZMYM1, ZMYM5, ZNF117, ZNF25, ZNF367, ZNF680, ZNF780B, ZNF793, ZSCAN30, ZYG11B

Set: Assess Antipsychotic Use Dementia GSE149611 1
Study: GSE149611
